Organism: Homo sapiens
Source: Enrichr library Sciplex Drug Perturbation Signatures 2025
Set type: genes differentially expressed after treatment with a drug or compound
Resource: https://jaspar.elixir.no/

Up-regulated or higher (499):
ABCC1, ABI1, ABI2, ACADM, ACAP2, ACTR10, ACTR3B, ACVR1, ADAMTS14, ADAMTS6, ADD1, ADGRB3, ADGRL1, AFG1L, AHCYL2, AIG1, ALDOC, ALOX5, AMBRA1, ANAPC1, ANAPC16, ANGPT1, ANK1, ANKLE2, ANKRD13A,
ANKRD13C, AP3M1, ARFIP1, ARHGAP1, ARHGAP24, ARHGEF3, ARID1B, ARID2, ARID3A, ARID4B, ARPC3, ASAP1, ASH1L, ATAD3B, ATF7IP2, ATM, ATP11A, ATP11B, ATP5PB, ATXN2, B4GALT1, BAG2, BAZ2B, BCAS3, BCR,
BIRC6, BLMH, BLTP2, BMAL2, BRD4, BTBD9, C2CD5, CADM2, CALM2, CALN1, CALU, CAMTA1, CAPN7, CAPZA2, CASK, CBX1, CCDC6, CCNY, CD320, CD46, CDC42BPA, CDC42SE1, CDYL, CEP128, CEPT1,
CHCHD3, CHD6, CHD9, CHEK1, CHPT1, CKAP5, CLTC, CMC4, CMIP, CNKSR3, CNST, CNTNAP2, COCH, COG5, COLGALT2, COMMD1, COMMD3, COX19, CPPED1, CREB1, CSE1L, CSNK1A1, CSNK1G3, CTSD, CUL5,
CUX1, DAPK1, DCAF6, DDX56, DENND1B, DENND4C, DENND5A, DGCR2, DGLUCY, DHRS3, DIP2B, DLK1, DMD, DMWD, DNAJC6, DNAJC7, DNM2, DOCK9, DPP9, DPY19L4, DTNBP1, DUS2, DYM, DYNC1H1, DYNC2I1,
DYRK1A, ECI2, EEF2K, EFCAB14, EGLN3, EHMT2, EIF2S3, EIF3E, EIF4G3, ELAPOR2, ELF2, ELP4, ENO1, EPB41, ERH, ERI1, ERO1B, EVI5, EXOC2, EXOC6, EZH1, F8, FAM120A, FAM171A1, FAM193A,
FAM20B, FAM222B, FAM76B, FAM78A, FAU, FBXL17, FBXO42, FDFT1, FGF13, FNDC3B, FOXJ3, FOXN2, FOXP1, FUBP1, FUCA2, FUS, FYCO1, FYN, GAB2, GEN1, GGA1, GIT2, GMCL1, GNAQ, GNB1,
GNGT1, GNPDA1, GOLGA1, GOLGA3, GOLPH3L, GPATCH8, GPC5, GPHN, GRB2, GRK5, GSE1, GTSF1, H2BC15, HBA1, HBG2, HDAC1, HELZ, HERC4, HIP1, HM13, HNRNPLL, HP1BP3, HSPG2, IFNAR1, IGF2BP2,
IGF2BP3, IKBKB, IL23R, ILRUN, IMMP2L, IMMT, INTS7, IPO9, IRAK1, ITCH, ITPR1, KANSL1, KAT6A, KAT6B, KAZN, KDM6A, KIF13A, KLHDC10, KLHL13, KMT2D, KMT2E, KPNA6, KSR1, LARP4B, LIN28B,
LMBR1, LONP2, LRIF1, LRIG1, LRPPRC, LRRC61, LYN, LYZ, MACO1, MAP4, MAP4K3, MARK3, MCU, MED13L, MED24, METTL15, METTL8, MFSD11, MIA3, MICALL2, MICU1, MKNK1, MLEC, MLLT10, MLXIP,
MMAB, MPC2, MPHOSPH8, MPZL1, MSL2, MTDH, MTHFR, MTMR12, MTMR3, MTR, MYCBP2, NAA15, NASP, NBEAL1, NCOA6, NEBL, NEK1, NEMF, NF1, NFAT5, NFIA, NIPA1, NIPAL3, NLK, NLRP1,
NMT2, NMU, NOC2L, NOL10, NOL9, NPLOC4, NPRL3, NR2C2, NR2F2, NR6A1, NRDC, NT5C2, NT5C3A, NUCB1, NUDC, NUP54, ODR4, OFD1, ORAI2, ORC5, OSBPL9, OXSR1, P3H1, PABPC1, PARN,
PCF11, PCGF5, PCNT, PCNX4, PDE11A, PDIA3, PEAK1, PFKFB4, PFKP, PHACTR4, PHF12, PHIP, PHTF2, PI4KA, PIAS1, PICALM, PIP4K2A, PIP5K1B, PITHD1, PITPNA, PITPNB, PKN2, POLGARF, POLR2A, PPIG,
PPIL3, PPP1R12C, PPP2CB, PPP4R2, PPP4R3A, PPP4R3B, PRDM10, PRICKLE1, PROC, PSMB2, PSMD5, PTEN, PTGES2, PTK2, PTPN1, PUM1, PUM2, PXDN, RAB21, RABGAP1, RALA, RALGAPA1, RANBP2, RANBP9, RAP1A,
RBM28, RELN, RERE, RESF1, RHAG, RIOK3, RLF, RNF111, RNF115, RNF138, RNF213, RNF215, RNF38, RNGTT, ROBO2, RPAP2, RPL15, RPL23A, RPL27, RPL37, RPL38, RPL7A, RPS11, RPS20, RPS6KC1,
RPS8, RRP36, RSBN1, RSBN1L, RSU1, RTF2, SAMD8, SAMTOR, SARS2, SBNO1, SCMH1, SDC3, SDHB, SEC22A, SEC31A, SENP5, SEPTIN11, SEPTIN6, SERPINB9, SETX, SKI, SLC25A37, SLC35D2, SLC38A5, SLC38A9,
SLC39A11, SLC9A8, SMARCA4, SMARCC1, SMIM8, SMURF1, SMURF2, SNRPA1, SPATS2, SQLE, SRPK2, SRSF4, ST3GAL1, ST6GAL1, STAT5B, STAU1, STIL, STIP1, STK40, STX12, SUGP1, SUGP2, SUPT3H, SUZ12, SZRD1,
TAB2, TACC1, TAF1, TANGO2, TATDN3, TBC1D5, TBL1X, TFR2, TGFBR3, THRB, TIMM17A, TJP2, TM9SF3, TMEM117, TMEM156, TMEM164, TMEM245, TMEM267, TNFAIP8, TNKS, TNRC6B, TOR1AIP2, TP53BP1, TRAP1, TRAPPC12,
TRNAU1AP, TSC22D2, TSLIG1, TTBK2, TTC17, TTC19, TTC28, TTF2, TUSC3, TUT4, TXN2, TXNDC12, UBAP1, UBE2D2, UBE2J2, UBE2K, UBR3, UBXN7, USP12, USP15, USP24, USP6NL, UTP4, VPS13D, WAPL,
WASL, WDR26, WDR45, WEE1, XPO4, XPO7, YTHDF2, YTHDF3, YWHAE, ZBTB35, ZC3H7B, ZCCHC7, ZCCHC8, ZDHHC5, ZFAND6, ZMIZ1, ZNF207, ZNF254, ZNF609, ZNF804B, ZNRF1, ZYG11A, ZYG11B, ZZEF1

Down-regulated or lower (499):
ABCC4 ABHD2 ABHD3 ABL2 ACBD6 ACSL3 ACSS2 ACTN4 ADAM17 ADAMTS3 ADGRV1 ADNP AFG2A AFG3L2 AGAP1 AGO1 AGPAT3 AGTPBP1 AKR1A1 ALG13 ANAPC10 ANAPC5 ANKFY1 ANKRD11 ANO10
ANP32A ANTXR2 AP2B1 APBA2 APLP2 APTX ARHGAP18 ARHGAP21 ARHGAP6 ARIH1 ARL13B ARL15 ARRB1 ASF1B ASPM ASXL2 ATG10 ATP2A3 ATP2C1 ATP5F1B ATP6V0E1 ATRX AXIN1 B4GALT5 BAZ1A
BAZ2A BCAT1 BCL2L1 BCL7A BLTP3A BPTF BRAF BRCA1 BRCA2 BRI3BP BRK1 BZW2 C2CD2 CAMKK2 CAMKMT CAPN2 CAPRIN1 CAVIN1 CBFA2T2 CBFA2T3 CBL CBX5 CCDC47 CCM2 CCND3
CCNL2 CCSER2 CD44 CDC25C CDCA2 CDK6 CELF2 CENPE CEP192 CEP295 CFAP20DC CHCHD2 CHD4 CHML CHORDC1 CIP2A CLASP1 CLASP2 CLASRP CLIC4 CMSS1 CNOT10 COA1 COASY COMMD10
COMT CPED1 CRADD CSDE1 CSMD1 CSNK2A2 CTNNB1 CTSC CUL2 CUTA CXXC5 DAD1 DCHS2 DDX1 DDX50 DEK DHCR24 DHDDS DHX15 DHX9 DNAJC5 DNAJC9 DSTN ECPAS EEF2
EHMT1 EIF2AK4 EIF2B3 EIF3H EIF4B EIF4G2 ELOF1 ELOVL5 ELOVL6 ELP2 ENPP3 EPC2 ERO1A ESYT2 EXOC4 EXOC5 EXT1 EZH2 FAF2 FAM168A FAM234A FBXL13 FBXL20 FBXW7 FDPS
FGD6 FKBP5 FLNC FOSL1 FOXO3 FTH1 GALNTL6 GAPDH GAPVD1 GART GATD1 GCFC2 GCLM GCN1 GFOD1 GGT7 GIPR GLO1 GLS2 GMDS GMPS GNB2 GON4L GRIN2D GTPBP2
GTPBP4 GULP1 H3-3B HADHA HBG1 HBZ HCFC1 HEATR1 HERC2 HIBADH HIC2 HIPK2 HMGB1 HMGCL HMMR HNRNPUL1 HS2ST1 HS3ST3A1 HSP90AA1 HSP90AB1 HSPA4L HYCC2 IGF2R IQGAP1 ITGB3BP
JARID2 KDELR1 KDM5B KIDINS220 KIF14 KIFC3 KMT2A KNL1 KNTC1 KRT18 KRT8 KYAT1 LAPTM5 LARP1 LARS1 LARS2 LDLR LIAS LIMD1 LNX1 LRP12 LRP5 LRRC41 LRRC8B LTBP1
LUZP1 MACC1 MACF1 MAML2 MAP1B MAP2K2 MAP3K20 MAP3K5 MAPK1 MARCHF6 MAST2 MAVS MBD4 MBD5 MCAM MDC1 MED12 MED13 MEF2C MEIS2 MELK MICAL3 MKLN1 MND1 MOB3B
MRPL13 MRPL3 MRPS34 MSI2 MSN MTA3 MTHFD1L MTX2 MUSK MVD MYO1D MYO3B NAE1 NAP1L1 NBAS NCKAP1 NCOA3 NCOR1 NCR3LG1 NDUFAF6 NFE2L2 NIBAN1 NMT1 NPAT NR2F6
NUMB NUP155 NUP160 NUP205 NUP214 ODF2 OGT OLA1 OPA3 P4HB PABPC4 PARD3B PCM1 PCSK7 PDCD10 PDXK PDZD8 PEX14 PEX26 PFKFB3 PFN1 PHF14 PHF20 PHKB PIF1
PIK3R4 PKIB PKM PKP4 PLIN4 PLP2 POFUT3 PPARD PPIB PPM1E PPM1G PPME1 PPP1R12A PPP1R9B PPP2R2A PPP2R5C PPP2R5E PPP6R2 PPT1 PRDX4 PRDX5 PRELID2 PRKAR2A PRKAR2B PRKCA
PRKCB PRMT3 PRPF40A PRPF6 PRR11 PRRC2A PSMA1 PSME4 PSPC1 PTBP3 PTH2R PTPN7 PTPRB R3HDM1 R3HDM2 RAB3GAP2 RABL6 RALY RANBP3 RAP1GDS1 RAPGEF1 RAPGEF2 RASA2 RB1CC1 RBFOX2
RBM20 RCOR1 REEP3 RFC2 RFX2 RHBDD1 RHOC RHOH RNF121 RNF149 RORA RPL12 RPL29 RPL31 RPS10 RPS18 RPS2 RPS5 RPS6KA3 RRBP1 RREB1 RRP7A RTN3 RTN4 RUFY1
SBF2 SCAF11 SCAMP4 SCARB1 SDF4 SEC63 SEL1L SELENOS SEPHS2 SEPTIN9 SERBP1 SERGEF SET SETD2 SGMS1 SIPA1L1 SLA2 SLC1A5 SLC25A1 SLC27A5 SLC2A3 SLC38A1 SLC6A8 SLC7A11 SMC1A
SMC4 SMYD3 SNAP29 SNX8 SOS1 SPAG9 SPAST SPIDR SPRED2 SQSTM1 SRP72 SRRM2 SSR1 SSR3 STAT3 STAT5A STIM1 STON2 STXBP4 SUMF1 SYMPK SYNJ2 TAC4 TAF15 TANC2
TAOK3 TAPBP TASOR TBC1D9B TCERG1 TENM1 TFCP2 TFG TFPI THOC2 THSD4 TIMP1 TMC6 TMED10 TMEM230 TMEM33 TMEM43 TMEM50A TNFRSF8 TNIK TNPO2 TNRC6A TNRC6C TPP2 TPR
TPX2 TRAF3 TRIM24 TRIM37 TRIM44 TRIR TUBA1C TUBB TYW1 U2SURP UBA1 UBAP2 UBE2L3 UBE2R2 UBTF UBXN4 UPF3B USO1 UTP18 UTRN VAPA VASP VEZT VIM VPS53
VTI1A WRN WWOX XPO1 XRCC2 YARS1 YBX1 YES1 ZBTB44 ZC3H15 ZC3H3 ZEB2 ZFPM2 ZMPSTE24 ZMYM2 ZMYND8 ZNF215 ZNF292 ZNF318 ZNF496 ZNF611 ZNF83 ZRANB3 ZSCAN5A

Gene set: K562 TOFACITINIB 100NM 24H
